CPC009 A549 6H-BRD-K19724398-10.0
Homo sapiens, Enrichr library LINCS L1000 Chem Pert

Set type: genes differentially expressed after treatment with a drug or compound
Resource: https://clue.io/

Up-regulated or higher (90):
CUL5, ASGR1, CALY, NCOA3, ARHGAP28, FOXC2, GYPA, TUBB6, AICDA, C2orf72, APOE, CSF2RA, NOSIP, THAP12, FOSL2, COX7C, ANKRA2, CLCN4, CEP57, ALX3, HDAC6, ARL6IP4, ARHGAP19, ZNF451, ACTB,
CASP6, DMAC2, DLEC1, NOTCH1, ADAMTS7, REX1BD, DNTTIP2, TAOK1, TBC1D1, TBC1D9B, HAB1, VIPAS39, CCL8, SLC25A4, ITIH4, DNAH3, VCAM1, ETV2, CTSE, PAGR1, CIAPIN1, GJB3, COL18A1, DDB2, CDKN2A,
CA12, BBS4, AMDHD2, TAF4, IFT74, CCKBR, APOA1, MAT2A, GM2A, FERMT2, AAK1, CACTIN, NRG1, TRAPPC3, CDKN1C, DPT, CA4, CTC1, BCL6, ARHGAP22, CRLF1, DTNB, VWA7, CEP170, CALCRL,
XK, NUP93, ASAP3, CTNNA1, TLCD3A, ZNF821, PTGES, COPS8, HLA-DRA, CA5BP1, DDIT4, MYBL2, C2orf68, PLAAT2, COL2A1

Down-regulated or lower (51):
BCL2L1, SCAND1, XBP1, ADCY2, GPR85, FBXO11, CD81, ANKRD12, DDX6, ZNHIT2, EP300, ZNF79, NRAS, ZYX, DHCR24, ZSCAN12, SMNDC1, GAPDH, ZNHIT6, KIF14, TSPAN4, CASKIN2, KCTD5, CASP3, AASDHPPT,
CLN3, DBH, TNIP1, ZNHIT3, CACNA1I, CBS, GNPDA1, HDGFL3, CTTN, CHL1, NUSAP1, CDC42EP2, SLF2, PPP1R14B, ZNF783, UBE3C, B3GALT1, CIZ1, ZNF787, DPF2, COIL, ALCAM, EPS8L2, ATXN7L1, KBTBD11,
NFKBIE
